Organism: Homo sapiens
Source: CM4AI KOLF21J CRISPRi Gene Perturbation Atlas, Harmonizome

Up-regulated genes (244):
GPA33, FAM153A, OR52K1, LOC122455342, KNG1, HRH1, SRPX2, CELA3B, ACAD11, RNF113B, CHST5, ARF3, INPP5A, SIRT3, NFIX, CLDN22, OR7D2, LMAN1L, ERLN, COX7B2, ERP29, DAND5, MAG, THBD, CH25H,
CCT4, CAMK2A, TRIML1, LY6S, CCDC120, LPAR5, CFAP61, FAM3D, STEAP4, SLC30A4, PGLYRP2, BHMT2, MRPS2, NUTM2F, CCDC197, MAGEA6, NSA2, PLN, GIMAP8, APOF, CATIP, CHRNB3, FMNL1, RAC1, KCNJ1,
SUN3, SMIM35, AKIP1, RAX, TEX12, PROP1, OPN1MW, HUS1B, CASP4, CLSPN, CFAP184, CENPH, ZNF717, LITAFD, PLEKHM3, NME6, F8A3, ALDH3A1, TBPL2, GJD2, C16orf78, WNT2, FYB1, CDH20, RNF2,
ORM1, CIB4, F9, FKBP9, HTR4, CFHR3, SAA4, KIF12, UFC1, MS4A14, SLCO1C1, SLC22A16, SSTR3, CEP15, OSR2, SESN2, TMEM39A, CD33, CNTF, RHBDL2, ACTL10, FKBP5, CCNI2, UGT2B17, ACSS3,
PCLO, SST, TRIM63, THRSP, EDAR, SNX9, PTGER4, C6, RASGRF1, THTPA, P2RX1, HNF1A, TXNDC8, MS4A4A, PLA2G12B, ACVRL1, C2CD4D, DIPK1C, NKX2-8, FUNDC2, PRKCA, SPMAP1, PWWP2B, ZNF266, THSD7B,
ABCA10, AKR1C8, DYNC1H1, CCN6, BCAP31, H4C2, SCARA5, PDIA2, SLFN11, RGS21, OR56A3, HTR1B, MLC1, VAX2, LAMB4, LATS2, IDO1, WDR64, FGB, GSC2, DYNC1I1, RSPO1, TPBGL, CCDC87, HTRA4,
GDF9, KLK3, ACSM5, COL6A6, COX4I2, MPHOSPH8, NMT2, SLC22A11, KLHL30, HAVCR1, CFI, ZNF253, ACYP1, C16orf86, GAB4, ZNRF3, GCSAML, CA5A, RNASE11, GPR37L1, DERL3, CYP3A43, LYLDT1, OR52E5, EPHB3,
NYX, HLX, ZMAT4, EBLN1, S100G, UCN, MT1H, LBX2, VAC14, CTAGE9, MGAT4D, KY, CTNNBL1, SPINK6, UGT1A8, SCRT2, GMPR, SYT5, EPHX3, VSX2, NAP1L2, CSAG1, UBE2V2, PALM, SPZ1,
APOA5, ECI2, MOV10L1, GOLGA8R, TPPP2, TMPRSS13, WDR53, PNMA6F, PRSS57, C10orf62, PHOX2A, MAGEB17, ECRG4, CLEC4G, H2AL3, BHLHE40, HSPA4, MAGEC3, CMSS1, POU4F1, SEC24C, TBX5, USP48, FGL2, GPR35,
ZKSCAN2, MYL4, NMUR2, CCDC22, TRIM55, ANK2, TEX48, CXCL16, FAM90A12, KCNJ13, SPINK14, PHACTR3, CEP295NL, BPIFB4, PPP1R3G, ARHGEF10, TLR4, FMOD, SMPX

Silenced gene: UBTF
